# LJP005 SKBR3 24H-PHA-665752-10

Organism: Homo sapiens
Source: Enrichr library LINCS L1000 Chem Pert
Set type: genes differentially expressed after treatment with a drug or compound
Resource: https://clue.io/

Up-regulated or higher (90):
ABCC5, ACAT2, ACSL3, ADM, AGR2, AKR1C1, AKR1C2, ALDOC, BACE2, BASP1, BCL6, BHLHE40, BNIP3L, BPIFA1, CD46, COL1A1, CTSL, CYP51A1, DDIT4, DHCR24, DUSP4, ENO2, EPAS1, ERO1A, F3,
FDFT1, FDPS, FGB, FGG, FMOD, FST, FXYD3, FZD5, GARRE1, GBE1, GDF15, GREM1, HES1, HILPDA, HMGCS1, IDI1, IGF2BP3, IGFBP5, IL6, INSIG1, IRS1, IRS2, ITGB5, KCNK3, KDM3A,
LDLR, LGALS1, LGALS3BP, LSS, MAN2A1, MEIS2, MLPH, MOAP1, MSMO1, MVP, MXI1, NBPF10, NDRG1, NEAT1, NEDD4L, PACSIN3, PCDH9, PEG10, PRKD3, PSAT1, PTP4A1, RAP1GAP, RHOBTB3, RND3, S100P,
SCD, SCG5, SCGB2A1, SDC4, SERPINE2, SIK1, SPDEF, SQSTM1, STC2, TIMP1, TNIP1, TRAF5, USP6NL, VEGFA, VIM

Down-regulated or lower (70):
AK1, AMMECR1, AURKA, BBOX1, C1QBP, CCNA2, CCR2, CDC20, CENPE, CHRDL1, CKLF, COTL1, CPA3, CTSG, CXCL12, CXCL9, CYC1, ELANE, EREG, F12, FABP4, FCER1A, FOXC1, GPM6A, GPX3,
GZMK, H2AX, H2BC8, H4C3, HBB, HLA-DQA1, HLA-DQB1, HOXC10, HOXC6, HSPH1, IGKC, IGL, IGLL1, ITGAM, JPT1, KLK7, KRT14, KRT16, KRT17, KRT23, KRT6A, KRT6B, LPL, LTF, LYZ,
MCTP1, MGP, MNDA, NMU, NUSAP1, PARP2, PLAC8, PLBD1, PUF60, RBKS, RRM2, RTN1, S100A2, S100A7, S100A8, S100A9, SERPINB5, SLPI, SUPV3L1, VTCN1
